Organism: Homo sapiens
Source: Harmonizome dataset LINCS L1000 CMAP Signatures of Differentially Expressed Genes for Small Molecules
Set type: small molecule perturbation
Association: gene-small molecule associations by differential expression of gene following small molecule perturbation
Measurement: gene expression by L1000 assay

Increased expression (68):
- 1060P11.3
- ADM (adrenomedullin)
- AKR1C1 (aldo-keto reductase family 1 member C1)
- AKR1C2 (aldo-keto reductase family 1 member C2)
- ANGPTL2 (angiopoietin like 2)
- ATF3 (activating transcription factor 3)
- BAG3 (BAG cochaperone 3)
- BTG1 (BTG anti-proliferation factor 1)
- BTG2 (BTG anti-proliferation factor 2)
- BTG3 (BTG anti-proliferation factor 3)
- CA2 (carbonic anhydrase 2)
- COCH (cochlin)
- COL9A2 (collagen type IX alpha 2 chain)
- DNAJB1 (DnaJ heat shock protein family (Hsp40) member B1)
- DUSP1 (dual specificity phosphatase 1)
- EGR1 (early growth response 1)
- EIF1 (eukaryotic translation initiation factor 1)
- FOS (Fos proto-oncogene, AP-1 transcription factor subunit)
- FOSB (FosB proto-oncogene, AP-1 transcription factor subunit)
- GNAS (GNAS complex locus)
- H2BC8 (H2B clustered histone 8)
- HERPUD1 (homocysteine inducible ER protein with ubiquitin like domain 1)
- HK2 (hexokinase 2)
- HMOX1 (heme oxygenase 1)
- HSPA1A (heat shock protein family A (Hsp70) member 1A)
- HSPA6 (heat shock protein family A (Hsp70) member 6)
- HTRA1 (HtrA serine peptidase 1)
- IER2 (immediate early response 2)
- IER5 (immediate early response 5)
- IFI27 (interferon alpha inducible protein 27)
- IGKV4-1 (immunoglobulin kappa variable 4-1)
- INAVA (innate immunity activator)
- JAG1 (jagged canonical Notch ligand 1)
- JCHAIN (joining chain of multimeric IgA and IgM)
- JMJD6 (jumonji domain containing 6, arginine demethylase and lysine hydroxylase)
- JUN (Jun proto-oncogene, AP-1 transcription factor subunit)
- JUNB (JunB proto-oncogene, AP-1 transcription factor subunit)
- JUND (JunD proto-oncogene, AP-1 transcription factor subunit)
- KDM3A (lysine demethylase 3A)
- KIF14 (kinesin family member 14)
- KLF2 (KLF transcription factor 2)
- KLF4 (KLF transcription factor 4)
- KLHL21 (kelch like family member 21)
- LAPTM4B (lysosomal protein transmembrane 4 beta)
- MECOM (MDS1 and EVI1 complex locus)
- MFAP5 (microfibril associated protein 5)
- MMP12 (matrix metallopeptidase 12)
- NDRG1 (N-myc downstream regulated 1)
- NFIL3 (nuclear factor, interleukin 3 regulated)
- NR4A2 (nuclear receptor subfamily 4 group A member 2)
- PDE4A (phosphodiesterase 4A)
- PPP1R15A (protein phosphatase 1 regulatory subunit 15A)
- RHOB (ras homolog family member B)
- RRP12 (ribosomal RNA processing 12 homolog)
- RSRP1 (arginine and serine rich protein 1)
- SCGB1D2 (secretoglobin family 1D member 2)
- SCGB2A1 (secretoglobin family 2A member 1)
- SERPING1 (serpin family G member 1)
- SFN (stratifin)
- SPAG9 (sperm associated antigen 9)
- SULF1 (sulfatase 1)
- SUPV3L1 (Suv3 like RNA helicase)
- TIMP3 (TIMP metallopeptidase inhibitor 3)
- TRIB1 (tribbles pseudokinase 1)
- XIST (X inactive specific transcript)
- ZFP36 (ZFP36 zinc finger CCCH-type)
- ZFP36L2 (ZFP36 like 2 zinc finger CCCH-type)
- ZNF395 (zinc finger protein 395)

Decreased expression (65):
NPY1R, APLP2, CD24, NAT1, ADAMTS1, CDH2, TBC1D31, RAMP1, GPX1, CDH6, ATF1, RGS13, QPCT, DHCR24, RPL27A, HOXC6, PPP3CA, MRFAP1L1, PSPH, TFPI, TCN1, RHOBTB3, MGAT2, CPS1, MDFIC,
DCPH1, SELENOT, TRD, TM4SF1, RAB11A, VOPP1, TSPAN13, B4GALT1, LMO2, CRIP1, TFF1, VRK2, S100A11, PRSS23, TNC, UGT2B28, PSIP1, TRIM22, ITM2A, TRAM1, TXNDC9, BEX1, GMDS, TBC1D4, TMT1A,
DCK, CD59, CRYBG1, HACD2, RGS2, SOX4, CHGB, ATP6V1D, ARHGAP29, RRP1B, CCNA2, SLC1A1, SNCA, GFUS, KRT7

Set: BRD-K58214070_N-{3-[(2-Chloro-acetyl)-(4-nitro-phenyl)-amino]-propyl}-2,2,2-trifluoro-acetamide_HCC515_6.0_h_10.0_um
